Temperature Adaptation Bat Metabolism GSE96680 1
Mus musculus, Enrichr library RNAseq Automatic GEO Signatures Mouse

Study: GSE96680
Set type: genes differentially expressed between conditions of a GEO RNA-seq study

Up-regulated or higher (250):
Abca3 Abca8a Abi2 Abi3bp Adarb1 Adcyap1r1 Afdn Agmo Ahcyl2 Ampd2 Angpt1 Apbb2 Apoe Apol6 Aqp1 Arhgef5 Armcx3 Art3 Atp2b4 Auts2 AW011738 B2m B3galnt1 Baiap2 Blcap
Blvrb C1s1 Ca1 Ca3 Cacng7 Calcrl Casp7 Casq2 Catsperg1 Ccdc3 Cdh2 Cdh23 Cdhr5 Cdsn Cfap54 Cfd Chst7 Cldn15 Clu Cnn3 Col15a1 Col23a1 Col6a6 Colec12 Coq8a
Cpne7 Cpne9 Creb3l1 Crip2 Crispld2 Crtap Csrp1 Cst3 Ctso Cxcl9 Dcn Dcxr Dhrs3 Dll1 Dok4 Dpt Eci3 Ecm2 Eepd1 Efemp1 Efna1 Efs Egflam Esyt1 F2rl3
Fads1 Fam193b Fam219b Fap Fbxo36 Fli1 Fras1 Fscn1 Gabbr1 Gamt Garre1 Gas6 Gba2 Gdf5 Gdi1 Gdpd5 Gfra1 Gfra4 Gimap8 Gm20683 Gm7536 Gnb4 Gng7 Gngt2 Gpr153
Gprc5c Gpx3 Gsn Gstm2 Gstm6 Gstt1 Gucy1a1 H2-D1 H2-T10 Heph Hipk3 Hmgn1 Hmgn2 Hmgn3 Hsf3 Hspa12a Hyi Ifi27l2a Ifi27l2b Impdh1 Inca1 Irag1 Itgb5 Ivns1abp Jam2
Jcad Kcnc2 Kctd12 Kctd14 Lamb2 Lasp1 Lbr Ldaf1 Lhpp Lix1l Lmo1 Lum Mcam Mdm4 Meox2 Mgst3 Mmp2 Mtmr14 Mtss2 Myadm Mycbp2 Nasp Ndn Nnat Nos2
Notch3 Npr1 Nrbp2 Nrep Nudt16l1 Nupr1 Nxn Oat Ogt Ophn1 P3h4 Patz1 Pcdhga8 Pck2 Pdgfa Pgm5 Phf24 Phgdh Phldb1 Pik3c2b Plaat3 Plekhg6 Plgrkt Plxdc2 Podn
Pola2 Pon1 Ppic Prkag2 Prrg3 Prss12 Prxl2b Ptchd4 Pxdn Pygb Rab17 Rarg Rarres2 Rcsd1 Retreg1 Rgs11 Ripor3 Rnaseh2a Rogdi Rpl21 Rpl35a Rpl9 Rps17 Rps3a1 Rps4x
Rps7-ps3 Rps8 Rpsa Sctr Sdc2 Selenbp1 Sema5a Serpinb6b Serpinb9 Serpine2 Serpini1 Shisa7 Shmt1 Siva1 Slc16a7 Slc22a4 Slc28a2 Slc6a8 Slc7a2 Slco2b1 Smad1 Smoc2 Smtn Snapc3 Snhg11
Snn Spag5 St3gal4 Stard13 Strip2 Stxbp6 Sytl1 Tie1 Tmem109 Tmem182 Tmem45b Tnfrsf21 Tspan13 Tspan4 Tspan7 Tusc3 Ugt1a6b Umps Unc45b Ushbp1 Yjefn3 Zbtb47 Zfp862-ps Zfp979 Zfr2

Down-regulated or lower (249):
2010003K11Rik, Aars2, Aatk, Abcd3, Abhd6, Acacb, Acot11, Acot2, Acox1, Acsf2, Acsf3, Acsl5, Acss3, Adam12, Adcy10, Adcy3, Adissp, Afg1l, Afg3l1, Agpat2, Ak4, Aldh9a1, Aldoa, Alpl, Ampd3,
Apmap, Arfgef2, Arhgap35, Arhgef19, Aspg, Atf5, Atox1, Atp6v0a2, Atp6v0e, Atp9a, Aven, Bbln, Bkgd, Bmi1, Bscl2, Bsg, Btf3l4, C1qtnf12, C1rl, Cables1, Cars2, Ccdc122, Ccdc91, Cdc34, Cend1,
Cgrrf1, Chd3, Chrna2, Cmpk1, Cnnm2, Coa3, Coasy, Commd3, Cops2, Coq3, Cox11, Cox19, Cpt2, Crat, Scp2, Cux1, Cyb5b, Dagla, Dbi, Dcaf6, Ddhd2, Ddt, Derl1, Dhcr24, Dhrs4,
Dhrs7, Dyrk1b, Echdc1, Egln1, Elovl3, Elovl5, Emc6, Ephx2, Etfdh, Fah, Fam131c, Fastkd2, Fbh1, Fbp2, Fbxo44, Fcor, Fdps, Fuom, G6pdx, Gale, Gclm, Gde1, Gm10171, Gpam, Gpd1,
Gpi1, Grpel1, H1f2, H2-Q10, Hacd2, Hadha, Hapln4, Hcn2, Hebp2, Higd1a, Hk1, Hsd17b12, Hsd3b7, Hspe1, Ilrun, Impa2, Insig1, Irak1, Isyna1, Itprid2, Kcmf1, Kmt5a, Lactb2, Lamtor1, Ldha,
Letm1, Letmd1, Lipt1, Lman2, Lonp1, Lrfn3, Lyplal1, Mapre3, Mcee, Mgll, Mlec, Mlycd, Mmp19, Mpc1, Mpc2, Mrpl20, Mrpl36, Mrpl38, Mrpl46, Mt1, Mtarc1, Mto1, Mtor, Mup10, Nadk,
Nat8l, Ndufaf4, Nipsnap1, Npnt, Nsdhl, Nsun3, Ntrk2, Nudt19, Nudt7, Oplah, Orai3, Orm3, Osbpl9, Otop1, Otud6b, Oxsm, Pafah2, Paqr9, Pcnx1, Pcsk6, Pcyt2, Pde7b, Pepd, Pex13, Pex16,
Pex19, Pex39, Pfkl, Pfkp, Pgd, Pgp, Pigq, Plin2, Pmpcb, Pmvk, Poln, Polr1d, Ppdpf, Ppp2r5a, Prkce, Psmb5, Psmc4, Psmd2, Psph, Ptdss2, Ralgapb, Retsat, Rexo2, Rgs7, Ric3,
Rmdn3, Rnf10, Rom1, Rundc3a, Scarb2, Scyl1, Sfxn5, Shb, Slc25a17, Slc25a20, Slc25a34, Slc25a39, Slc25a51, Slc35g1, Slc4a4, Slc60a2a, Slco4a1, Smdt1, Snx10, Sorl1, Spryd7, Srxn1, St3gal5, Stimate, Stoml2,
Styx, Syt12, Taldo1, Tecpr1, Tgoln1, Thg1l, Timm8b, Tlcd1, Tlcd3b, Tmed5, Tmem147, Tmem254, Tmem70, Tmx4, Trp53inp2, Tulp4, Twf1, Uqcc2, Usp8, Vac14, Vti1b, Vwa8, Zfp91, Zwint
